Organism: Rattus norvegicus
Source: Enrichr library DrugMatrix
Set type: genes differentially expressed in rat or human cells and tissues after a compound
Resource: https://ntp.niehs.nih.gov/drugmatrix/

Up-regulated or higher (303):
Casp4, Tbce, Etf1, Sec22b, Ubqln1, Yae1, Tmem41a, Bag3, Exosc4, RGD1561181, Tfg, Hadhb, Tardbp, Acy1, Txnl4b, Ssna1, Kcna2, Prdx1, C1qbp, Plpp5, Hspe1, Uso1, Pef1, Dnlz, Taldo1,
Dot1l, Rpl10, Psmd9, Cavin3, Lage3, Wars1, Grhpr, Atp6v1c1, Npm1, Pnpla2, Akr1d1, Copa, LOC100912041, Fosl1, Hspb8, Pabir1, Abcf1, Polr2i, Atp6v1h, Zfp655, Puf60, G6pd, Maml3, Mrps18b, Orm1,
Adh1c, Prps1, Mtor, Ppp1r3c, Psmd4, Ssr1, Kdelr2, Ube2f, Ccng1, Nqo1, Psmb3, Pgk1, Tfrc, Ndel1, Commd6, Ppm1a, Tmed2, Phb2, Psmc5, Utp3, Txndc12, Cdipt, Slc38a2, Smim14, Rab11fip5,
Tmem39a, Pck2, Hmgcr, Cisd3, Ldha, Chkb, Hspa8, Ssr2, Plekhb2, Nupr1, Pgrmc1, Rpl6, Psmb7, Gtpbp2, Psph, Ube2g2, Eif2s2, Cdc50a, Nop58, Ppm1b, Osbp, Jpt2, Rrp7a, Yars1, Cdkn1a,
Itpa, Pdrg1, Eef1g, Psma5, Akap17a, Pmm2, Asns, Ntmt1, Psmd2, Tmem147, Sec23b, Cyp1a1, Pole4, Cd63, Sdf2l1, Akr7a3, Fen1, Scnm1, Tubb4b, Azi2, Ceacam9, Cnpy3, Vdac2, Hbs1l, Rtcb,
Acox1, Yipf5, Ephx1, Tmed9, Mogs, Emc3, Sumo3, Atp5f1d, Psmd12, Ifrd1, Psmd3, Rnasek, Chac1, Cth, Atf3, Sars1, Srsf5, Atp5mc1, Scamp4, Kansl2, Phlda1, Lamtor1, Ivns1abp, Eef1b2, Psmd11,
Canx, Usp14, Cops4, Stip1, Trnt1, Nploc4, Mbd3, Mag, Comtd1, Srxn1, Hspa5, Slc48a1, Ddx50, Stk10, Gar1, Btf3, Eif3g, Cope, Tmed10, Rbm10, Oser1, Ctsd, Herpud1, Cycs, Hmox1,
Trim27, P4hb, Litaf, Tprg1l, Arfgap3, Gstp1, Tmem222, Vps51, Psmd13, Atp6v0b, Gadd45a, Fam32a, Gars1, Rack1, Pdia3, Actl6a, Ttc1, Mgat2, Ccdc47, Dazap1, Ppp1r15a, Gclm, Cisd1, Smad5, Psat1,
Arpin, Nsun2, Odc1, Abcc2, Gspt1, Sec11a, Ubl4a, Kti12, Rnf10, Baat, Ciapin1, Mrfap1, Ctsl, Gsta2, Rnps1, Fkbp11, Guk1, Map2k1, Fabp7, Tmem248, Creld2, Ssr3, Ywhag, Mthfd2, Wdr12,
Rpl39, Psmc4, Fam111a, Txn1, Slc16a1, Plk2, Adprs, Jtb, Spcs3, Osbpl9, Copb2, Tnfrsf12a, Pitpnb, Syvn1, Fbxo9, Ccdc86, Eif4ebp1, Serp1, Rexo2, Ppa1, Cacybp, Arl2bp, Rab5if, Adm, Osgin1,
Dnajc3, Ran, Srm, Manf, Secisbp2l, Tln2, Clp1, Tmed7, Rps3a, Dnase2b, Dus1l, Akr1a1, C17h6orf62-ps1, Tram1, Amigo3, Sertad1, Zwint, Crem, Mapk6, Polr2g, Eif2s1, Pdia4, Tmbim6, Urm1, Acsl4,
Mrto4, RGD1563521, Ngdn, Dnajb9, Isyna1, Timcc, Psma1, Ugdh, Akr1b15, Shmt2, Rassf1, Eif5, Ap2m1, Cyb5b, Jagn1, Rbpms2, Eef1e1, Brd2, Haus8, Dusp5, Lrrfip2, Fip1l1, Tmem134, Ap1ar, Slc3a2,
Sdcbp, Pelo, Psmc1

Down-regulated or lower (297):
Atp5f1a, Ywhah, Furin, Comt, Atp5mc3, Psmb10, Mfn2, Park7, Selenbp1, Tacr1, Pdk1, Srd5a1, Cideb, Swi5, Pigr, Dusp3, Selenof, Serpina10, Cyp1a2, Srrm2, Grpel1, Ctsf, Insig2, Acta1, Ca3,
Rnf130, Gstm1, Flna, Cd302, C3, Dio3, Sult1a1, Cxcl11, Acadl, Klf6, Cib1, Il1rap, Atp5pb, Serpina3c, Ostf1, Lhpp, Atp5f1c, Vps9d1, Rps20, Tbca, Mgmt, Sox4, LOC685548, Tes, Agrn,
Myadm, Glul, Lcn2, Sptbn1, Nme2, Rpsa, Cops9, Serpinb9, Apoc1, Dstn, Lgals3bp, Rab11a, Selenow, Tsc22d1, Sh3bgr, Hprt1, Mrpl17, RGD1564906, Selenoh, Slc4a4, Hikeshi, Rhoc, Ninj1, Pfdn1, Rps19,
Ctnnal1, Ilk, Proc, Adtrp, Palm2akap2, Rps11, Msrb1, Stap2, Rras, Rnase4, Fam162a, Plpp2, Cyp51, Fetub, Zfc3h1, Sub1, Acta2, Slc22a18, Laptm4b, Lcat, Trap1, Ndufb7, Calm2, Slc22a1, Slc40a1,
Selenop, Abcb11, Nipsnap3a, Ndufa5, Plcg1, Uqcrh, Auh, Mtx2, Tgm2, Hacd2, Cr1l, Psmb9, Ccn2, Myh9, Wfdc2, Rps15, Lamp2, C9, Sft2d1, Anxa5, Itm2c, Apoa1, Gbe1, Pgam1, LOC100910973,
Ethe1, C2, Pdlim1, Mrpl16, Asgr1, Tm4sf4, Clu, Cyb5a, Apoe, Eif3h, Wdfy1, Sorbs2, Lyplal1, Hadh, Itih3, Churc1, Ube2l6, Plbd2, Psme4, Pah, Serping1, Hsd17b6, Prdx4, Enpp3, Mal2,
Popdc2, Tspan3, Tmem205, Cnp, Psma4, Nedd8, Ero1a, Rpl10a, Dnpep, Ldhal1, Nr0b2, Rnls, HSD3B, Alb, Cdh1, Rps8, Dram2, Vtn, Paics, Bmp1, Tfam, Fabp1, Skap2, C13h1orf115, Pnrc1,
Irf1, LOC100125365, Acad8, Serpina3n, Gstt3, Dpp4, Copz1, Spp2, Pdlim5, UGT1A6, Mpc1, Xpo7, Arhgap8, Cdc42, Lsr, Pcbp1, Cav1, Sert1, Ttn, Mtdh, Hmgn1, Col18a1, Dsp, Pnp, Fbxo7,
Hcfc1r1, Sod2, Mtarc2, Rps10, Cyp2e1, Hp, Fh, Mfge8, Lgals3, Glod4, Ptpn11, Pttg1ip, Cxcl9, F5, Cxxc5, Cxcl16, Lurap1l, Vmp1, Tmem176a, Wdr1, Rarres2, Cyp3a18, Cstb, Ccl2, Rhoa,
Ppp2cb, S100a16, Bri3, Hrg, Rnpep, Psme2, Pon1, Enpp1, Cpb2, Ttc19, Mgat4b, Ccni, Echdc2, Tagln2, Cyp2c22, Urah, Znrf1, Rnf128, Mif, Bkgd, Mrpl45, Rbbp7, Wbp1l, Adi1, C1s,
Tagln, Ang, Perp, Apoa2, Ndufa3, Ola1, Mpp1, Hnrnpk, Cyp2c6, Pkdcc, Bsg, Cdh17, Irf7, Slc16a3, Gnb1, Map2k5, Ndufb10, Cnn2, Zfp36l1, Cp, F10, Rab17, Cxcl1, Rbm3, Ebpl,
Gda, Snrpel1, Rbp1, Mxd4, Cd1d1, Ndufb8, Fads1, Dync1i2, Bnip3l, Carhsp1, Anp32a, Kpna3, Havcr1, Ppfibp1, Ugp2, Ubl3, Nrep, Vdac3, Nedd4, Khk, Manba, Rbis

Gene list: Diethylstilbestrol-120 uM in DMSO-Rat-Primary rat hepatocytes-0.67d
